Gene list: CPC009 A375 6H-BRD-K58618158-10.0
Species: Homo sapiens
Database: Enrichr library LINCS L1000 Chem Pert
Set type: genes differentially expressed after treatment with a drug or compound
Resource: https://clue.io/

Up-regulated or higher (35):
SYNGR3, APOE, FN1, NREP, KIAA0319, COMMD4, ESR1, PTK2B, TBC1D1, DTNA, LOXL1, EP300, BSPRY, IL22RA1, NR0B1, ITGB4, EDA, CLCNKB, HAVCR1, ADRA1A, DOCK6, ARID1A, CD81, BCR, ITGA5,
PKP3, EDEM3, ANXA11, NRSN2, IGHM, ANKRD12, NR0B2, GFAP, AGO2, TFDP1

Down-regulated or lower (31):
JMJD7, FAM184A, CDKN2D, BIN1, LINC01565, BCLAF1, ASS1, TMEM230, TSPAN6, F11R, POP4, CA14, ACSBG1, ASMT, ASIC2, ART3, ANGEL2, GM2A, EGFR, PRL, RBM6, HLA-DMA, NMT1, ZNF862, ARFGAP1,
HYDIN, TNFRSF4, VAMP3, GDF3, LPGAT1, CHM
